Gene list: Thymus Generates Γδ Lin28B-Dependent GSE128163 5
Species: Homo sapiens
Database: Enrichr library RNAseq Automatic GEO Signatures Human
Study: GSE128163
Set type: genes differentially expressed between conditions of a GEO RNA-seq study

Up-regulated or higher (250):
MRS2 H4C4 RPS13 ARG2 SCD SSR4 PSMA4 AK7 TOMM5 PHB2 NKAPD1 DNAJA1 RPL27 TIMM23 NME1-NME2 PARK7 RPL23 COA4 ITM2A RPS27A PSMA6 GINS2 H3C1 C1QBP UCHL5
WNK2 PSMC3 COX8A TIMM8B COX5A H2AC17 NRSN1 IFTAP PSMC2 ASNSD1 H4C15 ENPEP RPL38 PGRMC1 MRPS34 NDUFA12 CD8A H2BC10 RPS17 SLIRP NDUFB9 KLHL23 SLBP SPCS1 RPL31
GNPDA1 CMAS RPL9 H3C12 NACA RPL15 RPL23A TBCA TMEM97 DCPH1 TRIM71 RPL21 GOT2 H2BC4 H2BC7 MTFP1 MYO18B PSMC1 HMGN3 HBEGF RPS19 RGS10 CUTA TUBG1 NRBF2
AIF1 CCDC33 POGLUT2 ELP3 NDUFB3 RAG2 RPL36 FABP5 IL17RE ST7 RBIS SARDH PSMA8 E2F5 MARS2 RP11-561B11.2 H4C8 BCL11A SPECC1L-ADORA2A RPL32 HMGA1 PRDX1 PRDX6 RAP1A H2AC12
H2AC20 H2BC8 MSTO2P CCDC47 ZCCHC9 ARID3B RPL18 GSR MRPS18A LAMP3 H2AC7 MKKS RPL36A H4C11 TMEM107 MPC2 GZMK RPL41 COXFA4 H2BC3 PLCG2 FAS CCDC167 UBE2L3 TMEM69
H2AC11 MRPL4 GDE1 RPL36AL AMACR H4C3 NDUFB5 SSB TMEM14B HMGN5 RHOU GUK1 H4C2 CD8B TPMT ALG5 SDHAF3 RPS18 PMF1-BGLAP GGT1 CCR1 HNRNPCP4 MTLN BLOC1S5 PEX5L
SIGMAR1 ATP1B3 H3C13 HINT1 TRGV10 SNAPIN LTAP1 MT1X H3C8 GEMIN7 SNRPC H2BC12L HKDC1 H2BC9 HSDL2 KPNA3 UBE2E1 GIMAP2 H4C9 H3C10 PA2G4 SPMIP4 PGAP2 PTRHD1 CD3G
TMA7 H2AC13 BZW1P2 RPS7 APOBEC3H RRS1 CNBD2 SEC11C RPL17 IMP3 NRARP RP11-1198D22.1 H2AC14 RPL35A NEDD8 TMEM167A EBAG9 CBS ERG28 RP11-449H3.3 ERO1A RPL29 RPL7A CDK7 EBP
MALL CD3D CCDC25 H4C13 BLOC1S5-TXNDC5 TKT RPS27L RPS16 RPL37 H4C6 C1orf159 CHST10 RAMAC RIMBP3B HMGB1P5 IGHV3-23 ZBED3 ROMO1 COX7B RAG1 PLGRKT H2BC21 DPH3 FRMPD2 RP11-468E2.1
CISD2 H4C16 ZC3H15 RPL26 RP11-1070B7.1 NDUFB10 NDUFA5 REEP5 IGHV4-59 GLIPR1 H2BC11 ATP5PB ELOVL4 PDCD2 HNRNPA3P6 RPL24 NDUFB8 PSMB2 PSMA3 TTLL4 GLRX5 PIR SACK1A DICER1 LIN28B

Down-regulated or lower (250):
HOXA10, POFUT2, POLR2J3, CYSLTR1, ABTB3, TASL, RBMS3, SHISA9, CA5B, ZFHX3, CTD-2623N2.3, AR, YWHAQP6, RTEL1-TNFRSF6B, ADHFE1, THNSL2, EDA2R, GPATCH2L, PDE4DIP, ITGA3, TRGV1, ACTL10, GAS7, NBPF12, IL3RA,
FRMD4A, TEC, TRAM2, ZNF419, GRAMD4, SCN2A, GTF2IP1, SEMA4A, LINC01347, NT5M, DST, OSBPL5, CA5A, ZMAT1, NR1H2, WDFY4, FZD1, SLC25A29, ZNF878, CTD-2535L24.2, SLC13A4, AK4, MPST, ACOT9, MSRB3,
PPM1N, SYT5, RP11-484D2.3, DENND3, BCAS3, TRPV3, DNAAF9, PGM1, SBF2, SCN3B, RGS1, SPDYE10, APBA2, PTPRE, RIC3, SPI1, DNTT, XYLT1, ALOX12P2, NINL, HS3ST3B1, DNAH10OS, GPR183, ZNF844, SIM2,
ZNF347, SARM1, CLK3, NIPAL2, ZNF853, BAHCC1, AHSA2P, MEGF6, ZSCAN2, SLC12A8, RP11-1277A3.2, SLC8B1, SANBR, MANBA, RGS13, IGSF10, DOCK5, WT1, PHC3, BCAS4, ZNF850, FGD4, TMEM94, ZNF439, BMP2K,
DOP1B, PLXNB1, CLIP2, RP1-76C18.1, SPG7, AC073333.1, NDST3, TTC28, CHRDL1, DPY19L2, ANXA1, FLCN, NSG1, RP11-514P8.6, MYCBPAP, SIMC1, P4HA2, PPIAL4G, ARHGEF18, NFATC1, SEC14L6, ATP11A, TLR2, PLXND1, AC004057.1,
DYNC2H1, RRBP1, RGS18, USP32P2, ZNF552, PPP1R3B, HOXA9, ZFYVE9, FNBP1L, ARHGAP24, IRF9, NFIC, ALDH1B1, HELZ2, DENND11, NPIPB4, AC010287.1, MFGE8, HMBOX1, AFF3, NUDT13, SLC3A1, LY75, GNAI1, FYB1,
ZNF618, DBNDD2, SLC12A4, ATRN, DISC1, MYH11, ZBTB20, RBFOX2, SLC38A10, P2RY13, ZNF548, TLE4, RP11-162A12.3, MAPK8IP3, DDX50P1, RHPN2, MAGI3, ASB16, ZNF555, AC009060.1, ALOX5, PSD3, C5orf58, RP11-552F3.12, UST,
PNKP, MME, PRDM15, CDC42BPA, ADARB1, CST3, GIGYF1, RERE, FGD2, SLC30A4, PHEX, SMTN, NKD2, GAPT, ENGASE, MPDZ, SLC22A20P, NEURL1B, ATP9A, GAB1, COL25A1, ZSCAN18, MTCL2, DAPP1, NBEA,
EXOC6B, SOCS6, SFI1, IFNAR2, ZDHHC23, CDH1, GPR157, TANC2, UNC80, BCL2A1, BACH2, SIGLEC10, ZNF608, KIAA0825, IFI44L, PTPN23, FBXO40, TMEM26, MEX3B, CIITA, UBXN10, MAP7, RP11-722G7.1, OPALIN, RP11-949J7.8,
CNOT12, TRANK1, SPOCK2, ANKRD33B, GALNT8, RP4-569D19.5, ADAMTS1, ALPK1, RP11-213G2.3, RHOBTB2, TRAV38-2DV8, LDC1P, OSCP1, TDRD7, PLGLB2, CDK14, FRY, FSD1L, IL18BP, CDH2, VASN, LRRK2, SMIM11B, GOLGA6L9, DLC1
